BRD-K89692698_-666_HA1E_6.0_h_160.0_um
Homo sapiens, Harmonizome dataset LINCS L1000 CMAP Signatures of Differentially Expressed Genes for Small Molecules

Set type: small molecule perturbation
Association: gene-small molecule associations by differential expression of gene following small molecule perturbation
Measurement: gene expression by L1000 assay

Increased expression (29):
- RBPMS (RNA binding protein, mRNA processing factor)
- CHIC2 (cysteine rich hydrophobic domain 2)
- BNIP3L (BCL2 interacting protein 3 like)
- 1060P11.3
- KLHDC2 (kelch domain containing 2)
- NEFH (neurofilament heavy chain)
- GNG11 (G protein subunit gamma 11)
- VEGFA (vascular endothelial growth factor A)
- APOD (apolipoprotein D)
- DUSP6 (dual specificity phosphatase 6)
- MT1M (metallothionein 1M)
- HMOX1 (heme oxygenase 1)
- GLRX (glutaredoxin)
- CCDC28A (coiled-coil domain containing 28A)
- PERP (p53 apoptosis effector related to PMP22)
- DUSP4 (dual specificity phosphatase 4)
- CD55 (CD55 molecule (Cromer blood group))
- HERPUD1 (homocysteine inducible ER protein with ubiquitin like domain 1)
- CCNG2 (cyclin G2)
- MYC (MYC proto-oncogene, bHLH transcription factor)
- ALDH1L1 (aldehyde dehydrogenase 1 family member L1)
- TXNIP (thioredoxin interacting protein)
- NT5E (5'-nucleotidase ecto)
- PROM1 (prominin 1)
- CNPY3 (canopy FGF signaling regulator 3)
- TFPI2 (tissue factor pathway inhibitor 2)
- SLC2A3 (solute carrier family 2 member 3)
- STC1 (stanniocalcin 1)
- BNIP3 (BCL2 interacting protein 3)

Decreased expression (12):
NFKBIA, EMP1, PRAME, FBLN1, MECOM, RRP1B, TSPAN8, GPC3, SLPI, CP, RBP1, TNS1
